# BB-86-UL91_0.01uM

Organism: Homo sapiens
Source: Harmonizome dataset NIBR DRUG-seq U2OS MoA Box Gene Expression Profiles
Set type: drug perturbation
Association: gene-drug perturbation associations by differential expression of gene following drug perturbation
Measurement: gene expression by RNA-seq

Dose=0.01uM, 2-(5-(3,8-diazabicyclo[3.2.1]octane-3-carbonyl)pyridin-2-ylamino)-7-cyclopentyl-N,N-dimethyl-7H-pyrrolo[2,3-d]pyrimidine-6-carboxamide, CDK4 Inhibitors targeting CDK4 (Novartis, 53378674)

Increased expression (6):
- RPL31 (ribosomal protein L31)
- COX7C (cytochrome c oxidase subunit 7C)
- APRT (adenine phosphoribosyltransferase)
- RPL23 (ribosomal protein L23)
- MORF4L2 (mortality factor 4 like 2)
- PPDPF (pancreatic progenitor cell differentiation and proliferation factor)

Decreased expression (1):
- SFXN5 (sideroflexin 5)

Link: https://pubchem.ncbi.nlm.nih.gov/compound/53378674
